Organism: Homo sapiens
Source: Harmonizome dataset NIBR DRUG-seq U2OS MoA Box Gene Expression Profiles
Set type: drug perturbation
Association: gene-drug perturbation associations by differential expression of gene following drug perturbation
Measurement: gene expression by RNA-seq

Increased expression (5):
- RPL31 (ribosomal protein L31)
- PPDPF (pancreatic progenitor cell differentiation and proliferation factor)
- SERP1 (stress associated endoplasmic reticulum protein 1)
- HSPB1 (heat shock protein family B (small) member 1)
- PRRX2 (paired related homeobox 2)

Decreased expression (3):
COPG1 NFKB2 URI1

Gene set: CA-73-TP18_0.01uM
Dose=0.01uM, 3,4-dihydro-6,7-dihydroxy-3-(3,4-dimethoxyphenyl)-2H-1-benzopyran, Lipoxygenase Inhibitors;Antiinflammatory Drugs targeting ALOX12, ALOX5, ALOX15 (Novartis, 353996)
Link: https://pubchem.ncbi.nlm.nih.gov/compound/353996
